Hsf4 (DataSet_11_058)
Mus musculus, KnockTF

Method: differential expression after knockdown or knockout of a transcription factor or cofactor; direction is not given

Most changed genes, in the source's order (500):
Neb, Actc1, Myoz2, Atp1b4, Tnnt3, Myl1, 4930480K15Rik, 4930552N02Rik, Lrit2, Kcne4, Sln, Slfn10, Acta1, Eppk1, Cst12, 3930402G23Rik, Smco2, Zfp750, Gm4792, Cd226, Uts2r, 4930552P12Rik, Myl2, Myh8, Prl6a1,
Tagln, Rdh1, Pof1b, Krtap13, Tmprss4, Sva, Csrp3, 4933416M06Rik, Cyp4a14, Hsh2d, Reg4, Plac8, Gpr6, 4932702P03Rik, AI507597, Cyp3a25, Myf5, Pnoc, Efhb, Ccer1, Tnnc2, Cyp11b1, Epn3, Mroh2b, Slc6a3,
Pnliprp1, Slc6a20a, Ifi204, Tecrl, Ugt2b36, Klra19, Irs3, Gas2l2, Gpr50, Thbs4, Stx11, Bpifb5, Prl8a9, Ccnb3, Clec1b, Gm19277, Sycp1, Lipc, 9030404E10Rik, Serpina1f, Ccdc81, Sec14l4, Calml3, Cers3, Gpr101,
AY512915, 4930506C21Rik, 4933440M02Rik, Slc26a1, Olfml1, Capza1b, Cmya5, 5430427M07Rik, Slc35g3, Uchl4, Spink5, Pde6c, Doc2a, Tnni2, Ankrd22, Apoa2, Blk, Snrpn, Tex36, Actrt2, Prm3, 2900041M22Rik, Gpat2, Vmn1r49, Adam25,
Sh2d1a, 4933430N04Rik, Uncx, Prame62, Art4, Fgl1, Slc5a11, Krt33b, Ltk, Hepacam2, Gm4349, Tmem154, Gfi1, 4930556N09Rik, Rgs13, 1700011B04Rik, Slc35d3, Ca1, Tmem239, Igsf10, Nxf3, Fbxl13, Ceacam10, Adipoq, Vmn1r44,
Ampd1, Pnma3, Pxt1, Sh2d4a, AA619741, Mylpf, 1700031F05Rik, Treml6, 2810049E08Rik, Fbxw13, Sult2a2, Gbx1, Ptprn, Mybph, Hmx3, 4930555B11Rik, Ccdc17, Spata21, Clec4b1, B930059L03Rik, E130304I02Rik, 1700120K04Rik, Zdhhc19, Myl10, 4833418N02Rik,
Rai2, Alb, Rnase6, Gm4371, Mdga1, Sowahb, Stac3, Il1a, Prss8, Spint4, Prss30, Ugt2b37, Grin2a, Mcpt8, Tomm20l, Krtap6-7, Cdrt4, Ldhal6b, Foxa1, Treh, Tmem45a, Cd48, Olfml2a, Gm10033, Cd300lg,
Catsperd, Timd5, Lrrc36, 4930503E14Rik, Krt23, Gm9895, Trim14, Rasl10a, Tnnt1, Qrich2, Glra4, Tmem182, 4930449E01Rik, Iqch, Pi16, Cckar, Mgam, Actrt3, Spmip8, Sprr2i, Ctxn3, Exph5, Tmt1a2, Pgk2, 4933416I08Rik,
Slc22a27, 1700012B09Rik, Akr1c21, 4933438K21Rik, Nherf4, Myh3, 0610040F04Rik, Rhox6, Tnnc1, Omt2b, Ntn3, Gm8709, AU022793, Ltb4r1, Mb, Gys2, Cacng1, Hpcal4, Serpinb9d, Gnat1, Pabpc5, 4930503E24Rik, Bpifc, Hgfac, Gem,
Slc51a, Capn6, Hoxc10, Gjb6, Areg, Fam209, Adam26a, Myh7, Otop1, Mcpt1, Or5p57, Asic3, Tmod4, Krtap4-16, Asb16, Morc1, Fshb, 1700006F04Rik, 3200001D21Rik, D030018L15Rik, Gstt4, 5033404E19Rik, Krt34, Mst1, 2200002D01Rik,
Fhl5, Gm614, Cyp2c55, Syt12, Tlx1, Smoc2, Svs4, Cdhr3, Pdia2, Esx1, Lmod2, Ear1, Spag4, Zc3h11d, Rab42, Spata31d1d, A630001G21Rik, Gpr158, Spatc1, Abca6, Mzf1, Adam6b, Adam8, Myot, Tmc4,
F2rl3, Adam7, Krt15, 4932414N04Rik, Atp2a1, Fbxw19, Tnfrsf25, Or13c7, Evi2a, Ubqln3, Pabpn1l, Gpr25, Klra18, Sh3bgr, Cxcl5, Chsy3, Nts, Cep135, 1700123O12Rik, Ckm, Serpina7, Gpx5, Zp2, Cbr2, Mmp20,
Vip, Tsx, 4933402J07Rik, Dram1, B3gnt3, 1700003G18Rik, Muc2, Cd300lb, Wt1, 4932435O22Rik, 4933432K03Rik, Birc3, 5830432E09Rik, Slc34a2, 4930579G18Rik, Prps1l1, Tdrd5, Plin5, Silc1, Dlk1, Smco1, Stap1, Ermap, Srpx, Slc26a6,
Slc7a12, Slco6b1, 4930433N12Rik, C1ra, Ngf, 9430083A17Rik, Spn-ps, Dnajc22, 1700095A21Rik, 8030442B05Rik, Gm6225, Klk1b3, Col1a1, 1700085C21Rik, Fam236e, 1700003D09Rik, Defb9, Fcamr, Qrfpr, Hoxc8, Zfp389, Gm8579, Pdha2, Paqr6, Anxa10,
Asic2, 1700048M11Rik, Slc5a8, Slco1a1, Itih2, Tmed2, Bmp8b, 4930453H23Rik, Tnmd, Vmn2r84, Cdh18, Klhl30, AW495222, Pparg, Riiad1, Adam32, Slc6a20b, Zp1, Wnt16, 4930509K18Rik, Pdzk1, Hspb9, Nccrp1, Klk1b16, Spmip5,
Tpsg1, Myl4, Zfp735, Odam, Kcnh7, Inhbc, Defb5, Trim31, Apobec4, Casp4, Ankrd1, Omt2a, Cav3, Zfp879, Cxcr2, Mlkl, L1td1, Ptpn22, Or2ag2b, Naip5, 9030619P08Rik, Cndp1, Mcoln2, Slc22a30, Sprr2h,
Klk4, Cabs1, 4930406D18Rik, Gsdmcl-ps, Bcl2l15, Idi2, Spata25, Ido2, Npr1, Crtam, Cdhr2, Treml1, Anxa9, Zp3r, Pth, Krtap19-3, Baiap3, Lypd5, Eif5b, A730082K24Rik, 1600025M17Rik, Mcpt-ps1, Gm16982, Cct6b, Arhgef16,
Postn, Klf14, Lyl1, Kcng4, Reg3d, Krtdap, Fgf10, Msantd1, 4930512B01Rik, Hsd11b2, Col3a1, Tacstd2, Defa3, 1600023N17Rik, Nlrp12, Krtap16-1, Krtap22-2, E330020D12Rik, Iqub, Prg3, Trim30d, Ppfia3, Trim54, Klk5, Tmt1b,
Orm1, Gm829, D6Ertd527e, Arhgap22, Cetn1, Wnt3, 4933404K08Rik, Asb14, Lemd1, Bex6, Slco6d1, Trpv1, Reg1, Ifna2, Nat3, Tsga13, Krtap6-2, Dnajb7, Csf2rb, 2300002M23Rik, 4933407L21Rik, Zyg11a, Pramel1, Ccl7, 4922502N22Rik,
Lum, Gsdmd, Alpl, Myom2, Ccr4, Ccdc70, Plek2, Eln, Lce1f, Prox2, Tnfrsf13c, Cort, Hs3st3a1, Pld4, Defb7, Klhl41, Ing4, Xirp1, Lce1m, Ntn5, 4930465M20Rik, Pkp1, Sdr16c5, Zfp957, Ttn
